Organism: Mus musculus
Source: Enrichr library HDSigDB Mouse 2021
Set type: gene signatures collected for Huntington's disease research
Resource: https://www.hdinhd.org/

Genes (404):
Abat, Acadsb, Acot13, Acot7, Actg1, Actl6b, Adam22, Adap1, Add1, Ahcyl1, Aldh1l1, Aldh1l2, Aldh5a1, Alyreffm7, Ank2, Anp32e, Ap1b1, Ap2a1, Ap2b1, Ap2m1, Ap2s1, Ap3d1, Apex1, Api5, Arhgap1,
Arpc5l, Asrgl1, Atp6v0a1, Atp6v1a, Atp6v1d, Atp6v1e1, Atp6v1e2, Atp6v1h, Bin1, Bin2, Bsn, C1qbp, Cadps, Cadps2, Camk2b, Camk2d, Camk4, Capza2, Cbr4, Cbx3, Cct7, Cfdp1, Chn2, Cirbp, Cisd3,
Ckb, Clta, Cltb, Cnbp, Cnp, Cnrip1, Cops5, Cops6, Coq9, Coro1a, Cplx2, Cpsf6, Crat, Cryz, Cul3, Cul4b, Cyfip1, Cyfip2, Dbnl, Dcps, Dctn2, Ddah1, Ddb1, Ddx1, Ddx17,
Ddx39a, Ddx39b, Ddx5, Ddx6, Dek, Dhx15, Dhx9, Dld, Dlg2, Dlg3, Dlst, Dmxl2, Dnajb6, Dnajc5, Dnm1l, Dnm2, Dnm3, Dpp10, Dpysl4, Dpysl5, Drap1, Dync1h1, Echs1, Eci1, Eef1b2,
Eef1g, Efhd1, Efhd2, Eftud2, Eif3m, Eif4a1, Elavl1, Elavl3, Eno1b, Epb41l1, Erh, Erp29, Ewsr1, Farp1, Farsa, Farsb, Fen1, Fkbp4, Fubp3, Fus, Fxn, Fyn, Gad2, Gas7, Gdi1,
Get3, Gfap, Gk2, Gls, Gmps, Gnao1, Gnb5, Gpam, Gphn, Gpm6b, Gprin1, Gsk3a, Gtf2i, Gykl1, Gzmm, H2ac12, H2ac13, H2ac15, H2ac22, H2ac23, H2ac4, H2aj, H2az1, H2az2, H2bc15,
H2bc18, H2bc9, H4c14, H4c2, H4c6, Hcfc1, Hmgb2, Hmgb3, Hmgcl, Hmgn2, Hnrnpa0, Hnrnpa1, Hnrnpab, Hnrnpdl, Hnrnph1, Hnrnph3, Hnrnpl, Hnrnpll, Hnrnpm, Hnrnpr, Hnrnpu, Hnrnpul2, Hpcal4, Hsd17b10, Hsp90aa1,
Hspa1l, Hspa2, Hspa4l, Hspa8, Hspd1, Idh3b, Idh3g, Ilf3, Iqsec1, Iqsec2, Itsn1, Ivd, Khdrbs1, Khdrbs2, Khdrbs3, Khsrp, Kif21a, Kif2a, Lck, Lin7a, Lsm2, Luc7l2, Lxn, Macf1, Map1b,
Map6, Mapk1, Mapre2, Mapre3, Mapt, Matr3, Mdh2, Mecr, Mef2a, Mef2c, Mef2d, Mpp2, Msi2, mt-Co2, Myef2l, Myh10, Myh14, Napg, Nasp, Nckap1, Nckap1l, Ndrg4, Ndufab1, Nfia, Nfib,
Nfic, Nfix, Nfu1, Nipsnap1, Nipsnap2, Nlgn2, Nlgn3, Nono, Nova1, Nova2, Npm1, Nucleolin, Nudt3, Ogdhl, Oxr1, Pabpc1, Pabpc4, Pabpc5, Pabpn1, Pacsin1, Pak1, Patj, Pcbp1, Pcbp2, Pcbp3,
Pcyt2, Pdcd6, Pdha1, Pdhb, Pds5b, Pdxp, Pfdn4, Pfdn6, Pfkp, Pfn2, Phyhip, Picalm, Pitpna, Pitpnb, Plcxd3, Plrg1, Plvap, Ppa2, Ppib, Ppp3ca, Ppp3cc, Prdx3, Prkar1a, Prmt1, Prmt8,
Prpf19, Psd3, Psip1, Psmd3, Pspc1, Ptbp2, Pura, Purb, Purg, Rab11b, Rab3a, Rab3b, Rab3c, Rab3d, Raly, Rap1gds1, Rbbp4, Rbbp7, Rbm14, Rbm3, Rbmxl1, Rcc2, Rgs6, Rgs7, Rpl19,
Rplp1rt, Rplp2-ps1, Rps6ka1, Rps6ka2, Rps6ka3, Rtcb, Rtraf, Safb, Safb2, Sar1a, Sar1b, Scrn1, Septin3, Septin4, Set, Sf1, Sf3a2, Sf3b1, Sf3b2, Sfpq, Sh3gl1, Sh3gl2, Sh3gl3, Sh3glb1, Sh3glb2,
Slc32a1, Slc6a5, Smarcc1, Smarcc2, Snap23, Snap25, Snap91, Sncb, Snrpa1, Snrpb, Snrpd1, Snrpd2, Snrpd3, Snrpf, Snrpn, Snx27, Spacdr, Sptbn1, Sptbn2, Sptbn4, Src, Srcin1, Srrm1, Srsf1, Srsf11,
Srsf2, Srsf3, Srsf4, Srsf6, Ssb, St13, Stk24, Stk25, Stk26, Strbp, Stx1b, Stx2, Sv2a, Syn1, Syn2, Syn3, Syncrip, Syngr1, Synj1, Syp, Syt1, Syt5, Tardbp, Tecr, Tfg,
Tmpo, Tom1l2, Tpd52, Tppp, Trim2, Trim28, Tsc22d1, Tsc22d2, Tsc22d3, Tst, Tuba1a, Tubb4a, Tubb4b, Tufm, Txn2, U2af2, Uqcc2, Vamp1, Vamp2, Vamp3, Vps35, Vsnl1, Wbp2, Yes1, Ythdf1,
Ythdf2, Ythdf3, Ywhae, Ywhaz

Set: Down-regulated Proteins In Cerebrospinal Fluid Of 8 Wk R6/2 Mice PXD004973
